Organism: Homo sapiens
Source: Harmonizome dataset CM4AI KOLF21J CRISPRi Gene Perturbation Atlas
Set type: gene perturbation
Association: gene-gene perturbation associations by differential expression of gene A following perturbation of gene B
Measurement: gene expression by RNA-seq

Increased expression (489):
SCCPDH, PMFBP1, AP5M1, MFSD8, TRMU, ANO5, MFSD6, C9orf153, CRELD1, CD109, SPTY2D1, SMIM11, GIPC2, FILIP1, WNK3, RITA1, NIPAL1, MPND, CLK1, ALKBH4, PCLO, PRNP, SAXO6, IRF1, ZFPL1,
MPV17L2, PEX11A, NUDT7, ZBTB8A, TRPM4, C12orf43, NMRAL1, MADCAM1, ZNF480, TMEM276, SPRING1, GDI1, ZFYVE26, SMIM29, ZW10, VCF2, TMC6, EMC3, HBEGF, ZNF300, PLA2G7, DPP4, EFR3B, DYNC2I2, BUB1B-PAK6,
SLC27A1, FAM171B, GMFB, SYN1, TRIM14, CRY2, PROSER2, FAM117A, TMED4, ZNF605, PLOD2, TBC1D19, SCLT1, ETFDH, TRAPPC6B, FAM185A, KMT5A, WDR83, TBCE, C1orf198, APLN, LOC102723564, BCL7B, TPP1, CLCN4,
SUV39H1, SACK1B, PID1, DCDC1, RFESD, ANKEF1, FUCA1, AP4S1, KRCC1, POPDC1, PPARGC1A, TRIM35, TMEM151B, ERV3-1, IRAK2, PNMA2, HSPBAP1, CD200R1L, CASP8, PDZD11, ZNF501, RAP2C, MATK, SLC2A14, ZFYVE27,
SENP3, ZNF555, ASCC2, CDK10, FST, RPUSD2, EHBP1L1, RLN2, RLN1, TBC1D8B, CCNE2, LRRIQ1, ZNF341, PLP2, SARS2, PLSCR4, SLCO4C1, DENND6B, C6orf52, ZNF713, ESRRA, RASSF1, PHKG1, ARHGEF17, DIRAS1,
PGAP3, RASSF5, VAMP7, LMBRD2, SLC39A3, SERF1A, NXT2, C16orf89, LIPT1, NUDT13, ZNF500, ZNF449, PEA15, PHF11, PNLIPRP2, GPR37, CAPN5, CAPN2, C1orf74, GM2A, BEND5, EFNB1, RBL1, STMN3, ASB2,
ZNF607, WDR64, USP43, VDAC1, MISO1, ACSL1, LPIN3, ARHGEF35, GABRB2, BET1L, MELTF, CASTOR1, PLPPR2, MARCHF9, CCDC200, TMEM269, C2orf92, ACP7, ZNG1E, LOC124902436, VMA12, PTGR3, SLC66A1, CYRIA, POLR1F,
BICDL2, BORCS8, ADSS1, DENND11, SEPTIN8, EEIG1, BLTP3B, CRACDL, COXFA4, TEX261, ZBTB4, ZNF597, ISM2, ACOT2, SVEP1, SLC25A17, STAR, DMTF1, AGA, PIK3CD, PRRG2, SPDYE2, ZCWPW1, RENBP, NECAB3,
BTN3A2, STK17B, UPK3A, TMPRSS11E, HABP4, PLAUR, SWT1, GUCA1A, PEX12, CLIP3, MC1R, C1QTNF4, FIZ1, ALKBH6, CEP131, SOCS3, BCDIN3D, PCSK1N, PDPK1, GRIPAP1, PDE1C, LCTL, SMARCA2, POMZP3, CUL7,
CTU1, ACP2, TMEM200A, ZNF578, RABEP2, PARS2, AMZ2, PAFAH2, HESX1, SLCO2A1, ZDHHC11B, TCTN2, KIF21B, DAPK2, EFCAB5, EFCAB7, AMIGO1, CEBPA, TBC1D10B, EVA1B, SMIM24, EMP3, MRAP, THOP1, TP53I13,
CALB2, RIMS1, RARA, PCYT2, HBP1, GP6, ZFAND2B, TTLL10, ENDOG, ZNF366, DUSP28, C17orf107, DIABLO, HSF2, RORB, F10, B4GALT7, MATN1, NANP, MANSC1, NOP2, GHDC, SMAD6, MUS81, CHST4,
RSAD1, LDLR, RND1, CNTROB, TSPAN33, SIDT2, QPCT, NPTXR, KCTD16, POMT2, TRIM9, CKMT2, TMEM37, WDR91, USP18, KLHL15, RDM1, MMAA, TMEM200B, LPCAT4, NICN1, FBXO16, LMX1A, ADCY10, ACTN3,
TFAP4, TSPAN11, RRP9, ZNF75D, SCUBE1, ARHGAP24, MLIP, TIPE1, PCDH15, IL11, SYNPO, ZNF425, P2RY12, PCDHGA6, LRP2BP, FAHD2A, FAHD2B, DBR1, BBOX1, ABCB6, ABCB5, ZNF276, KCNV2, CCKBR, ANTXR2,
LRRC17, C2CD4D, TCF15, PARP15, GALC, SOBP, REEP1, RBKS, TNFRSF10D, MAFA, NTAN1, GSK3A, CHRM2, PELO, NRSN2, CEP72, GABPB2, ZNF211, MAGEA12, SPINT4, ALLC, RARRES2, KLHL22, TMEM8B, GRIP2,
BAMBI, SPIN3, TBXAS1, GPR141, ZFP37, SAE1, VIPR2, CHP2, GABRG2, SNAI1, CTDSP1, NABP1, ABCA12, DISC1, DNHD1, ZNF564, COL2A1, CENPT, LPXN, SLC10A4, ANKRD35, CDK5R1, TBC1D20, SLC10A7, MAPK13,
RPRM, TMEM167B, SLC24A1, AK9, ANKRD37, CSAD, TWF1, CAB39L, MAP2K6, KCMF1, HMGN1, MCTP1, CRADD, MSTO1, CACUL1, CERS6, CKB, CACNG8, ZMYM2, RCL1, RBM7, PPRC1, SLC16A12, MYDGF, NFS1,
OXCT1, ACVR1B, AP2M1, MARCKSL1, ADAR, CHTOP, KNOP1, XPR1, MRPL34, ARPP19, PITRM1, PARD6A, ANKMY1, DCTN3, NEMP2, MITF, RDH12, PMEL, HERC5, ACSS2, MARS2, CHST10, RIN2, NEFM, SGF29,
AP5B1, MAFB, TRNP1, TRAF5, LYAR, B3GALT6, SMAP2, ALPK3, PCDHA10, GPALPP1, RBSN, ZNF433, PRB2, SLC14A1, ZBTB11, FBXO44, PRKAB1, ARHGAP31, LYRM2, PAPLN, ZDHHC7, TMEM259, ZNHIT2, FBXO30, FBRSL1,
THAP2, SPTBN2, CSRP1, RBM15, MVK, ZNF282, BLACAT1, RAB11FIP5, DMWD, ZNF736, TMEM116, RNPC3, CDKL3, COL13A1, SRPX, PYGB, ZNF443, RGL3, NBPF12, ALG12, NFATC2, PCMT1, FBXO41, LCN2, MYPOP,
VAMP4, RUNX1, RIMS4, SYK, RBM45, HEG1, ZBED8, BRSK1, NELL2, ZCRB1, LAMA1, LRRC28, CHCHD1, PRDM10

Decreased expression (242):
SCAND1 ARHGAP19 MAST4 LRP5 KIAA0319L RAVER1 ACOT9 RNF217 ACVR2B PTPN13 BMERB1 MTO1 RPF2 CCDC112 RBCK1 MYO1E XRN2 MCPH1 CLCN3 HIRA SUDS3 PRC1 TBCK ADAM17 STYX
IL17RA TANGO2 ABHD16A MTCL2 ARMCX1 SEC22A SMG9 TMEM52 PACRGL VIPAS39 JPH3 TBC1D2B PGAM5 ANKRD23 RABL2A ZBED3 MEF2C HIGD1A MTA1 MARVELD1 NCKAP5 CCDC86 MROH1 UBASH3B PRDM2
RNF139 SLC43A1 WRNIP1 F8A1 NIPSNAP1 GPR27 HECTD2 TTC33 MICALL1 CEPT1 DDX55 FMN1 SEC16A ACAD9 BMP6 PEX39 FANCL USP16 CREBRF RUSC2 OSBP2 TMEM178A THOC5 SLC60A2 CCDC122
ZNF251 CKMT1A TMEM242 PJVK LTO1 HEXD ODR4 MTF1 CWF19L2 THBS2 CRCP GPM6A TRIM4 ALKBH2 MOB3B APOO PXMP2 STK16 SPIRE2 MED22 ZNF134 ARAP1 GTF2F1 POLA2 TMEM107
SIK2 EIF2AK3 ATP6AP1 NMT2 TRIM66 COQ4 TMED7 AGL SLC50A1 NSF MIB2 KPNB1 RAB28 GINS4 ZFYVE9 MNAT1 VPS8 ENTPD4 MTX3 COPS4 JAK1 FBXO17 MIEN1 DCTN1 CIT
C18orf32 GNA14 MAP3K21 TBC1D8 ZCCHC7 NAP1L4 FBL ZWILCH SON RBM10 MIEF1 RALYL AARD NRP2 LRRFIP2 UCKL1 TIGD5 LSM14B KLHDC10 IFT140 PAK4 TMCO4 IFT20 ZMPSTE24 SPICE1
CDIPT NMRK2 ARSB COQ8B GALT GALM TTC23 ENTREP1 SSH1 GLMP CCNC ZBED5 GPR143 SLC30A1 TAF1A FOXP1 TAFA5 CHMP3 AIRIM TRIT1 GCAT CYREN GPHRB PHYH CYB561A3
SUPV3L1 ANKMY2 CDCA3 PPM1A TIMM21 CEMIP2 KIRREL1 SCYL2 CAVIN3 CLUH TBCEL SREBF1 TMEM70 ZNF557 SCAF1 NMD3 HLA-E G0S2 POLR1C GPR137B GATC VPS26A UBE2L6 PMVK PJA1
PIGK EPM2A TES ASTN1 ASNSD1 ZGRF1 NOL9 SEC23B SLC48A1 MARCHF1 TOPBP1 ZCCHC9 PEMT LMBRD1 RRAGD CSPP1 CTTNBP2NL ERCC6L2 ADCY9 MRPL21 RMI2 SSRP1 PSME3IP1 TMEM132B KIAA1328
ELOVL6 HEATR6 CDC50A BCL7C CDH8 SPRED1 ZFC3H1 PHYKPL CEP120 ZNF789 NUP50 C16orf95 ZNF737 PTDSS2 PCYOX1L RBM5 SAMD8

Gene set: VCP
valosin containing protein. The protein encoded by this gene is a member of a family that includes putative ATP-binding proteins involved in vesicle transport and fusion, 26S proteasome function, and assembly of peroxisomes. This protein, as a structural protein, is associated with clathrin, and heat-shock protein Hsc70, to form a complex. It has been implicated in a number of cellular events that are regulated during mitosis, including homotypic membrane fusion, spindle pole body function, and ubiquitin-dependent protein degradation. [provided by RefSeq, Jul 2008] (NCBI Entrez Gene Database, 7415)
